# Tia1 KO mouse GSE54418 sample 2543

Organism: Mus musculus
Source: Enrichr library Gene Perturbations from GEO
Set type: genes differentially expressed after knockdown, knockout, mutation or overexpression of the named gene
Resource: http://www.ncbi.nlm.nih.gov/geo/

Up-regulated or higher (302):
Gjb6, 4930578M01Rik, Niban3, Prodh, 2610306M01Rik, 2210039B01Rik, Setmar, 1810010H24Rik, BB116930, Spag5, Rassf7, Zcchc24, Cth, Cyb5r1, C130090I23Rik, Psat1, Nde1, Apold1, Net1, 2010109K09Rik, AI426330, Galnt15, Mpg, Tedc2, Pycr1,
Tnni1, Zbtb16, Adam8, Brme1, Cep72, Bcl6, Atf5, Prr35, Smim3, Pakap, D1Ertd448e, Plac9, 2310076G05Rik, Ska2, Dcp1b, Chac1, Iqcc, Mical2, Klf6, Olfm4, Smox, Etfbkmt, Mgl2, Gm16525, Ino80dos,
Kcns2, S100a10, Mars1, Ak3, D2Ertd640e, Fkbp5, Slc7a3, Ankrd23, Dusp14, Ptpn22, Cdh15, Khdrbs2, Depp1, Chst7, Lcmt2, Entpd4, Tmem179, Map3k6, Selplg, Ucp1, Cpm, Xlr4c, 2610042L04Rik, Ipo8, Prkg1,
Rasl11a, Tdo2, Nabp2, Rtkn, Gm16491, Pla2g3, Igfbp1, Aldob, Gm10700, Pcsk1, Xlr4b, Plin4, Zfp458, Dcdc2b, Slc7a5, 2310079F09Rik, Avil, Enkd1, Tbx1, Tgm5, Cdc20, Cadm1, Kcnh1, Mmp23, F3,
Atp2b3, 4930447F24Rik, Lars2, Lrrtm1, D5Ertd301e, Slc16a7, Cdkn1a, Cox7b2, Zfp94, Mapk4, Bdnf, Lhpp, A030001D16Rik, C030009J22Rik, Cited4, Hebp1, Pisd-ps3, B430316J06Rik, Gm15577, Npas2, Fam174c, Kcna5, Mkrn3, Dync1li1, Serping1,
Chi3l1, Zfp653, Tsc22d3, Hr, Adamts18, Gpsm1, GM19588, Mogat1, Rpp25, Cnksr3, Tbc1d25, Arrdc2, Dusp4, Lcn2, Atoh7, Gm9899, Tbc1d24, Anxa4, Angptl4, Adipor2, Mfsd2a, Hepacam, Cdc50b, Slco4a1, G530011O06Rik,
S1pr5, Pole, Extl1, 4930453J04Rik, Psmd9, LOC78032, Myt1, Mcm7, AW555355, B330018G23Rik, Slc25a34, 2900064B18Rik, LOC552901, A030001D20Rik, Sdc4, Nle1, Hapln2, Chst8, Sesn2, AW046200, C230007H23Rik, Asxl3, Klf2, Gm19439, Cebpd,
Opn3, Klf15, Rnf32, Agt, BC029214, Mertk, Fibin, Mthfd2, Igfbp3, Mrgpra1, Cpt1b, Bcat1, Spidr, Ccdc166, Ca15, Wdfy1, Fam107a, Ccl21b, A630035D09Rik, Palmd, Scx, Mast3, Gm9895, Corin, Acer2,
Cdk5rap1, Eva1c, Ints9, Seh1l, Fam13a, Slc13a1, Ccnjl, Col17a1, Mt1, Phyhd1, Magi1, 9430064K01Rik, Ucma, Dleu7, Gm5089, 6030422H21Rik, Srbd1, Ccn2, Pantr1, Frmpd1, Mrpl40, Eva1a, Mamdc4, Cfap300, Spred2,
Wdr5b, Aloxe3, Sult1a1, Ccl27a, 9330179D12Rik, A930024E05Rik, Tpcn2, D130062J21Rik, Sgk1, Ano10, AW413774, Nme4, Gm15527, Asns, Trim65, Snrpd3, Eif4ebp1, Mrln, Pdk4, Zfp563, Recql4, Akna, Smarcd1, Sass6, Slc29a3,
Polr1has, 2810427A07Rik, Adat2, Nipsnap2, Nhsl2, Tsga10, Sgk2, Pot1b, A930037O16Rik, Psph, Hmgn5, Haus5, AI118078, Fxyd6, Pcolce2, LOC67527, Herc1, Txnip, 2510003B16Rik, Ly6g6e, Etnppl, D8Ertd56e, Ttc32, Frmd6, Fxyd7,
Ddit4, Ppp1r3g, Slc2a1, Xylb, Lurap1, Slc25a37, Slc2a5, Nrros, Gimap6, Trib3, A330068G13Rik, Sebox, Twnk, Cox6a2, 2810019C22Rik, Ntf3, Syde2, Kcnj12, Ifi205, Nfkbia, Nostrin, Tcerg1l, Pacrgl, Ada, Necab3,
Gabrr2, Spata31f1a

Down-regulated or lower (298):
Cacna2d3, Lsp1, Slc38a5, Slc25a18, Chl1, Eml2, Ecel1, Ripply3, C630016I17Rik, Tmem40, Pnp, Inmt, Blvrb, Lratd2, Ddah2, A230058F20Rik, Kcnj13, Pcbd1, Olfml3, Ptgs2, Trim25, Gpc6, Slc6a7, Abca8a, 1110006E14RIK,
Col26a1, Col6a3, Syt17, 2010004M13Rik, Smoc1, Chst1, AI314760, Gm12371, Flywch2, Casp1, A230103L15Rik, Prss35, Gm9510, Fos, Resp18, Srgn, Itih3, Dbp, Hspa1b, Lratd1, Magee1, Adh1, Gh, Cnpy1, Igkj1,
Ifit3, Xylt2, Ermap, S100a8, Nim1k, Cav1, Kcne2, Ptges2, Rasal1, S100a9, Vipr1, B130065D12Rik, Rbp1, 6330563C09Rik, Vstm2b, Thbd, Emp3, Fbxo17, Sox2, Ttr, Id3, Trmt10c, Cplx3, Alox8, B230213L16Rik,
Nrp1, Sh2d5, Lin7b, Slc4a3, Nme3, Sowahc, Pamr1, Jpt1, Trim30a, Cfap126, D9Wsu90e, Cstad, A230061C15Rik, 2900006B11Rik, Tnc, Ninj2, Hmgn3, Mrap2, Frem1, Pde1c, Ehhadh, Slc15a2, Arg1, Proser1, Htr2c,
Drc12, D030020J04Rik, Ifit1, 3110080E11Rik, Junb, Nab2, Crabp2, Grm8, Pla2g4a, 9130009I01Rik, D5Ertd521e, Sst, Utp18, Nfkbie, Ly6h, Ckmt1, Spin4, Eva1b, Kcnab3, Cd70, Pnpo, Adarb2, Mgat5b, 2810459M11Rik, St6gal2,
Sema4a, Slc30a10, 9430040K09Rik, Lrrc7, Ttc39a, Vwa1, Abracl, Cbln4, Slc24a3, 5830431M20Rik, Mapk13, Nsmf, Cfap161, Pf4, Marchf11, BB070754, Ngef, Sncg, Klf10, Plch1, Slc2a13, Nectin4, Rbm11, N28178, Dguok,
Stac2, Pltp, 9330184L24Rik, Rhoq, Il17re, LOC74457, Rab26, Cd24a, Scnn1g, C130057M05Rik, 9430029E18Rik, Mrgprh, Lonrf1, Akr1b7, Ier2, Pgcka1, Myo15a, Nt5c, Cabcoco1, Vmn2r1, AA408213, AW209116, Col13a1, Slc22a6, Slc16a14,
Slc16a6, Bend7, A730011C13Rik, Spata13, A130086G11Rik, 4933422A05Rik, Psme2, Smug1, Tmem212, Pipox, Card10, Rom1, Th, Tia1, Pnp2, Ciart, Oasl2, Ier3, 5930422O12Rik, Gm10419, Efcab15, Krt25, C030014I23Rik, Gkn3, E230008O15Rik,
Ifitm3, Nlrx1, Wdr54, A530058O07Rik, Clcn2, Gcnt1, Nrsn1, Hes1, 2310069G16Rik, Comp, Nr4a1, Il15, Lmo2, Irf1, Trim59, Lum, Zfp36l2, Lyz2, Cdkn1c, Smco4, Mybpc1, Gm1976, Col9a3, AW011738, Egfl6,
Apol8, Pyurf, 1700020A23Rik, Igfbp2, Sall2, Ccdc85b, Aqp1, AU017263, Erdr1x, Crip1, Matk, Srpx2, A130012E19Rik, Hpca, Grem2, Amy1, Ppic, Tmem53, Mela, Fam135b, Gbp3, Folr1, Kpna2, Ifitm2, Slco1c1,
Lefty1, Kctd4, 1500009L16Rik, 9830107B12RIK, 4933427C19Rik, 6330418B08Rik, Tmem88, D4Ertd298e, Alas2, Lpar6, Nnt, Col27a1, C030044M21Rik, Tnr, Nat8f5, Igh-V7183, Gm4988, Pcyox1, A830010M09Rik, Prl2c2, Gjb2, Spry1, Cntn4, Opalin, D3Ertd34e,
3110021A11Rik, AI451458, C77651, Dll1, LOC672450, Npas4, Kcnh2, Zfp9, AL023008, Gstm4, Polr2h, Fhdc1, Sertad1, Dusp1, Vstm2l, Gabra2, Marveld2, Erc1, Adamts1, 1700012D01Rik, Gbp2, Wdr75, 3110035G12Rik

Study: GSE54418
